# PSMB3

Organism: Homo sapiens
Source: CM4AI KOLF21J CRISPRi Gene Perturbation Atlas, Harmonizome

Up-regulated genes (354):
POLR3A, SPATA32, ITGA4, PRDX4, IRX4, PEX16, HAPLN4, CRYGD, RUMY4, RMDN2, EFHB, PARP16, ZNF174, LRRC39, HAAO, ADAM20, NKX1-2, MMRN2, RASL12, CFAP221, NKAIN2, NAGPA, MICB, ITPRIPL2, ICAM1,
EFNA1, GABRA5, CEP78, TTC39A, GLIPR1L1, WDR81, FILIP1, H2AC8, KASH5, SUN2, DLEC1, DEUP1, THNSL1, RAB40C, SPOCK2, PELP1, HVCN1, MLLT6, ARHGEF11, GSTM4, NAT1, FUCA1, CDH26, MCTP1, TCL1B,
C10orf90, MAP10, CD63, LRRIQ4, WDR90, SYNE2, CACNA1E, EXOC8, C19orf47, POLD4, TRABD2A, GABRD, ERMARD, HBZ, SEC14L6, NR1H3, PIWIL4, LCA5L, MAFB, EMILIN3, NRP1, ZNF184, ATP6V1G2, RYR1, FGD2,
DENND6B, ANKAR, ACMSD, MYLK3, HES1, IL18, CCDC15, GAL3ST3, CA2, RIF1, HCRT, TUBG2, RNF43, GPSM3, NPIPB11, SPMIP6, CPEB2, HBA1, DHRS1, WNT7B, TMEM8B, ACTR3C, SLX4, KIAA1614, CHRNA10,
RPL29, DDHD1, C12orf42, FABP3, RTL4, EPC2, TDRD7, MEIS3, ZNF536, CDC25B, RTN2, ALOX5, ZNF583, PLPP6, GDPD2, MFGE8, TMPRSS11E, ACRV1, AGFG2, CACNA2D2, PIWIL2, CASS4, ACKR4, SERPINB8, MEX3B,
CCM2L, RCN3, IFT70B, WDR76, SLC25A42, TICAM2, TMEM106A, MYH11, COL7A1, TINCR, CYP1B1, FSTL5, TNNI3, PRNP, CCDC62, DRC7, FERMT3, GLRB, LYRM9, HPSE2, PRH1-TAS2R14, FBXO8, GANC, LETM2, LRRC19,
RUBCNL, ARHGEF33, TTC21A, UGGT1, GDAP1L1, C9orf43, RAB24, ARMC5, PLPP7, RNF39, FAAP24, TLCD2, CXCR2, TEX53, ABITRAM, TRAIP, GEM, HLA-E, PNLDC1, DUSP1, CFD, MIA, SMOX, C11orf71, GMFB,
TTYH2, CIROZ, GYPE, STMN3, MYO18B, GTPBP10, CLCN1, GADD45B, DPEP3, CLGN, TVP23A, GLYCTK, RGS11, BCHE, PPT2, COXFA4L3, SLC23A1, AJAP1, MINAR2, LAT, RNF31, NR4A2, FAM50B, NLRP12, FOS,
SLC31A2, SFR1, LRSAM1, BRDT, DYNC2LI1, APCDD1L, LSM14B, NRIP3, DARS2, HYKK, IFT20, GOLGA8A, GALNTL6, POLM, C2orf81, CCDC177, CYP11A1, ZBTB22, NRG4, ZBTB26, APLNR, NOS3, PIK3R6, MAMSTR, TM6SF2,
FIZ1, STEAP4, ZBTB7C, TSSC4, NPR1, TRAPPC2, H2BC12, DIO2, IL4R, CAMK2N1, WRAP73, TMEM234, SPA17, SGSM3, SEZ6, APCDD1, SYCP2, PCDH10, PRSS16, ZNF879, DRC12, ALKBH8, NUDT8, SPATA6L, TRMT2A,
MATN3, SLC4A3, IER5, IL2RB, KPTN, GPR135, BPNT1, ZFP3, SPRED3, ATP10A, HS3ST3B1, CAND2, SLC22A17, HNRNPUL1, MAGT1, XIRP2, SLC25A10, NRXN2, IL34, BCDIN3D, ADGRB1, TMEM222, CALB1, CLDN11, MON1A,
PIGQ, LRRC26, KCTD18, SCN3B, BTN3A1, ST8SIA5, METTL25B, ZNF584, FAM186B, ZNF439, SHC3, SRGAP3, IFFO1, ALDH1L1, FANK1, ITGB4, CCDC3, PCDHA9, NFATC2, NPHP4, CAPN11, KCP, TOMM20L, PALM, HAUS3,
AOX1, ASCC2, BMF, COL8A1, USP18, FGFRL1, MTHFR, GSTK1, CIAO3, TINAGL1, AHR, PDZK1, ZNF514, TLR3, PNMA6A, SOX6, GLRA3, CEBPA, CRAT, MINDY3, MMAA, DYNLT5, MUC1, EPN3, ANO7,
PELI3, GTF2H4, SGSM2, UNC5A, CYRIA, PLXNA3, NPR3, ZDHHC18, AXDND1, ENPP6, GNMT, COBLL1, DGCR6L, BORCS6, ADGRG3, CXCL12, SYT3, SLC66A1, PARP9, WDR53, ADGRG6, RNFT1, ACAA1, GABRE, PTCD3,
SLC29A2, BNIP1, OSBPL10, CCDC180
